Organism: Mus musculus
Source: Enrichr library RNAseq Automatic GEO Signatures Mouse
Set type: genes differentially expressed between conditions of a GEO RNA-seq study

Up-regulated or higher (250):
Hsd17b11, Adamtsl1, Plekha6, Ca12, Adgrb1, Tmem35b, Osbpl1a, Dcn, Tnip2, Gm8094, Cracr2b, Fgfr1, Aftph, Sp140, Kcnmb1, Ezh1, Dchs2, Thra, Gng12, Pdzd2, Adcyap1r1, Clca1, 4930523C07Rik, Rgs11, Chil5,
Mturn, Alcam, Hpse, Padi1, Calml3, Fut9, Necab1, Padi2, Pla1a, Cxxc4, Gsta4, Abhd14b, Fndc10, Ctnna2, Klf4, Rapgefl1, Ngef, Zfand5, Lzts3, Selenbp1, Atp2a3, Ltbp1, Ptpn18, Nrsn1, Esp8,
Ano4, Slc4a11, Mapkapk3, Cckar, Klk1b11, Klhdc8b, Cd209g, Zfp467, Angpt1, Tmbim1, Ccpg1, Acvr1b, Hebp1, Appl2, Gata3un, Ces2b, Dio3, Ephx1, Ddrgk1, Elmo3, Mrc1, Tspan14, Svip, Gm18303, Tspan1,
F13a1, Lcorl, Sil1, Mindy1, Rasgrp1, Gask1a, Klk1b24, Foxl2, Tnfsf10, Kctd1, Pink1, Fam3d, Ttc39b, Smpdl3a, Sytl1, Blvrb, Serpind1, Ckmt1, Glp1r, Ogn, Resf1, Clvs1, Plek2, Kif21a, Tlr1,
Zfp395, Sema4a, Aktip, Cdcp1, Sestd1, Spry2, Mindy2, Gm973, Plet1, Sdk1, Npr1, Anxa7, Lmo7, Kctd4, Zbtb4, Txnip, Zfp268, Gpd1l, Llgl2, Clca3a1, Lhfpl3, Prelp, Pcolce2, Slc14a1, Gata3,
Bicdl2, Tex2, Nod1, Ccl11, Tom1l2, Bcl9, Rab17, Etfbkmt, Npy1r, Zfp704, Slco1a4, Tbc1d30, Rasa4, Mgl2, Krt1, Plch2, Antxr1, A630001G21Rik, Lrat, 2510002D24Rik, Stat5b, Stom, Naprt, Clcn2, Sypl1,
Irf2, Dnah8, Ces2g, Pkp4, Klk1, G6pc2, Lepr, Zbtb7c, Sema4b, Tcim, Fxyd3, Ifne, Dhcr24, Rgs7bp, Gpr160, Ahcyl2, Coq8a, Jdp2, Cbr2, Eef2k, TAZ, Mtus1, Nfe2l3, Ctso, Peak1,
Arhgap32, Rab20, Radx, Kyat1, Fchsd2, Rbm47, Adamtsl3, Vwf, Tmem184a, Prickle3, Slc28a3, Thbs2, Naga, Gsn, Lrrc71, A4galt, Scmh1, Itm2b, Kctd16, Arrdc4, Drc2, Pclo, Xpr1, Hebp2, Sv2b,
Pttg1ip, Perp, Gzma, Apba1, Tmem50b, Ralyl, Tprg1, Cdkl1, Six1, Aqp8, Bcl11a, Pag1, Lrig1, Rffl, Nt5e, Acss1, Ttc39c, Sh2d4b, Arhgap12, Gstt1, Mlph, Pik3r1, Wwp2, Tmem87b, Gpr146,
Prxl2a, Lypd1, Stxbp6, Lgi2, Phldb3, Ankrd63, Rnf152, Acadm, Ikzf2, Prr16, Enpp5, Mybpc1, Hip1r, Nol4l, Otub2, Traf5, Cd209f, Gmds, Nrbp2, Med24, Dennd2c, Vmac, Bcap29, Trim2, F3

Down-regulated or lower (250):
4930579G24Rik Aars1 Aars2 Aarsd1 Abitram Ackr3 Adgrl4 Adh6a Adpgk Aif1l Aifm1 Ampd2 Ankrd13b Ano8 Ap1s3 Ap3b2 Apcdd1 Aplnr Arhgap28 Arhgef40 Aspg Asphd2 B4galnt1 B4galt6 BC030867
Bcl6b Bdkrb2 Bmp7 Bok Bora Bpifb1 Bysl Ca13 Cacna1g Cad Camk2n2 Ccne1 Ccnyl1 Ccp110 Cd177 Cd44 Cd93 Cdc42ep1 Cdc7 Cdk2ap1 Cenpi Cep83 Chek1 Ckap4 Clca2
Clcn5 Cldn9 Clic6 Clspn Col14a1 Col18a1 Col7a1 Ctps1 Cxcl15 D430019H16Rik D430041D05Rik D630003M21Rik Dcakd Dclk2 Ddx21 Dhx29 Dio1 Dnmt1 Dot1l Dusp18 Efr3b Eftud2 Lbp Emid1 Eogt
Epha8 Ets1 Evl Fam111a Fancb Focad Foxa2 Frmpd1 Fscn1 Fzd1 Gap43 Gatm Gdf10 Gli1 Gls2 GM28046 Gm28230 Gmip Gnl3 Gpc1 Gpsm2 Gpx2 Grb10 Grwd1 Gspt1
Gstm6 Gstm7 H2ax H4c17 Hand2 Hapln1 Hdac2 Hdgfl2 Heatr1 Hdc Higd1b Hirip3 Hk2 Hnf1a Hoxd10 Hoxd3 Hoxd9 Hpdl Hspd1 Hspe1 Ihh Impdh1 Incenp Insyn1 Ipo9
Isyna1 Kcnb2 Kif14 Knop1 Lalba Letm1 Lipg Lrrc59 Mapk6 Marcksl1 Mark1 Mars1 Mcm3 Mcm5 Mcm7 Mdk Mmp2 Mmp3 Mras Nap1l1 Nav1 Ncln Nde1 Nes Nin
Nop56 Notch4 Nt5dc2 Nup205 Nup93 Odc1 Ogdhl Id3 Parpbp Pcbp4 Pcdh12 Pde4c Phf19 Piezo2 Plekhg2 Plekhh2 Plk2 Pltp Plxnb1 Podxl Pola2 Pole Polr1a Rbp7 Prdm1
Prim1 Prnd Pth1r Pxdn Ranbp1 Raver1 Rcc2 Rdh1 Rgs12 Rnaseh2b Rnf26 Rrp12 Rrp1b Scarf2 Scin Scube1 Sema7a Serpine2 Sfrp2 Sipa1 Skp2 Slc12a4 Slc20a1 Slc25a22 Slc26a6
Slc39a6 Slc5a5 Slc6a2 Slc7a5 Slc7a6 Slc7a8 Slc9a5 Spats2 Spink8 Srgn Stra6 Synpr Tbl3 Tbx3 Tfdp1 Them5 Thop1 Thy1 Timeless Tlr12 Tmem132c Tnc Tnfaip2 Tnfrsf11b Topbp1
Trim35 Trmt61a Ttf2 Ttyh2 Tuba1a Tyms Ucn2 Uggt1 Ulbp1 Upp1 Usp1 Usp39 Utp20 Vash1 Vcan Vegfa Vsig1 Wars1 Washc5 Wee1 Wnt9a Xylb Zfp366 Zfp57 Zgrf1

Set: Foxl2 Altered Uterine Structures GSE140047 1
Study: GSE140047
